Organism: Homo sapiens
Source: BioGRID ORCS
Library: Human CRISPR Library v.1.1 (CRISPRn, knockout, Cas9)
Format: Pool, negative selection
Genes scored: 17995
Analysis: BAGEL
Hit criterion: Score.1 (Bayes Factor) > 0.0
Study: Behan FM (2019), PMID 30971826

Hits (1486):
RSL24D1, CCNK, RRN3, CCT6A, EIF1, GGTLC2, PSMB6, RHOQ, GTF3C2, LEMD2, PSMD3, CKAP5, SPC24, H2BC7, SUPT5H, ATP6V0C, UFD1, YRDC, HNRNPK, NCAPG2, LSM2, KIN, SSU72, YJU2, RPSA,
TYMS, RPL19, PSMD6, ZPR1, ELL, RPL36, COPS6, CDT1, RCC1, GPKOW, SF3B2, SUPT6H, RPL24, WDR33, NFE2L2, WDR1, CIAO3, TCP1, NEDD8, RPL32, GINS1, RPS7, ERCC3, MFAP1, RPN2,
EIF3CL, SF3B4, PFDN6, TUBGCP4, CCT8, NARS1, AARS1, NOP58, RPS3, CCT3, RTF2, RPL18A, COPB2, PRPF19, SF3B5, SNRPB, UBA52, EEF1A1, TSR2, EEF2, POLR3B, POLR2G, RPA3, RPL8, MED4,
SEC13, NAA50, POLR1F, RPS15, PSMB4, CTDP1, PSMD11, AURKB, SACM1L, RPL13, MED14, SMC4, RHEB, RPL17, EIF3F, EIF2B2, BCAS2, PAFAH1B1, MAD2L1, RPS21, MED11, WDHD1, RPL3, PCNA, PSMA3,
RRM1, SS18L2, LSM3, MED6, POLR3A, PLK1, WEE1, RPS19, CDC16, PCBP2, RPS8, COPS5, CDC37, WWTR1, GTF3C1, COPS8, ARMC7, MED20, LSM7, RANGAP1, RPL11, SF1, SARS1, EIF1AX, EFTUD2,
LCE1E, MAT2A, RPL7A, DDB1, RBM10, PSMD12, SRSF3, UBR4, ATP2A2, RPL7, IGBP1, CCNA2, SRP54, FAU, DDX21, ALG2, SF3B3, HNRNPL, NAA15, MCM7, SPC25, POLR2D, YARS1, ALG11, UPF1,
ALDOA, COPB1, POLR2F, MED31, RPS20, MOB4, VPS25, PPIL2, SLU7, RPLP1, USP5, HMGCS1, SRP19, DYNC1I2, MED26, RACK1, RPL26, SNRPD1, SEC61A1, RUVBL2, GTPBP4, ABCE1, EIF3A, PHB1, SRSF1,
UBE2I, PKMYT1, VCP, HSPE1, H2BC3, GRB2, NCBP2, CPSF3, PHB2, ABCB7, CDC7, CHMP4B, POLR3H, GMPPB, DTL, MED30, PPWD1, PSMC2, TOP2A, ACTR2, IARS1, ATP6V1A, FARSB, TUBGCP3, ACTR10,
LSM5, NUTF2, POLD1, EIF3B, UBL5, THOC2, SNRPG, SNRPF, SNRPE, SNRPD3, SNRPA1, SMU1, SF3B6, RPS29, RPS28, RPS23, RPS15A, RPL5, RPL34, RPL15, RGPD6, RAN, RACGAP1, PSMB3, PSMA6,
PRPF38A, PRELID1, POLR2L, POLR2K, POLR2B, POLR2A, PHF5A, ORC6, NPIPA5, SNU13, KIF23, FAM86B1, ESPL1, ERH, CSE1L, CDK1, CDC27, BIRC5, BCL2L2-PABPN1, ZNHIT2, PMPCB, KAT8, SNUPN, TRMT112, UXT,
KIF11, RPL23, DHDDS, RPS18, LRR1, RPL37A, DARS1, POLR2H, ANAPC2, SRSF7, DAD1, RPL21, POLR3K, CDC23, HSPA9, CTNNBL1, SMG6, ARL2, ANKLE2, ECD, ANAPC1, TONSL, GSPT1, WDR43, RPS12,
SUPT16H, CHEK1, NPAT, PES1, QARS1, COPS2, XAB2, TRAPPC3, TFIP11, RPL30, NAPA, PUF60, POLR2C, AQR, CLP1, CNOT3, ARCN1, PRPF31, RPL31, VARS1, NEDD1, KPNB1, TIPARP, GPN2, RPL27A,
EIF4A1, PRPF4, ABT1, MARS1, NUP88, RBX1, CARS1, SNW1, PHAX, MCM3AP, ALG1, PELO, RPAP1, GTF2B, KCMF1, SRSF2, TTC27, SRPRA, NOP56, RBMX, ELOB, ANAPC10, PRPF8, COPZ1, STT3A,
SF3A3, NSF, INTS11, NIP7, RPS11, PSMA1, ACTR3, LARS1, SNRNP25, SEM1, PSMC4, IMP3, RABGGTA, MYC, PRMT1, MED21, SLC33A1, HEATR1, ITGAV, LUC7L3, EIF3I, GTF2E1, PRELID3B, PDPK1, PSMB5,
EIF4A3, MED17, INTS9, NUS1, EPRS1, RPS16, GOSR2, SEH1L, PSMA2, RPL23A, UPF2, LSM4, SART3, MAK16, DDOST, CRNKL1, TICRR, TAF6, SAP18, RBM17, USPL1, PSMC3, CDC45, NUBP1, PPP1R15B,
DDX18, HINFP, CHERP, MCM2, VPS28, USP39, RPLP0, NIFK, UTP15, MED28, MYH9, GPN1, SYMPK, MVK, RPA2, H2AC17, NUF2, CTR9, MED18, VIRMA, PPP1R10, NUP85, DDX11, MED22, BUD23,
PRAMEF6, HSP90B1, CRCP, RPS14, TRAPPC8, RBBP6, PSMA7, POLR1B, POLE, ATP6V1B2, COPE, MED27, TBC1D3F, EXOSC6, ARPC4, OGT, RPL6, PPP1R8, EIF2B4, DUT, SPDL1, EIF3D, TRIM37, SNRPB2, NCAPH2,
RPL18, NRBP1, ARIH1, KARS1, SEC61G, THOC3, CENPW, KRR1, CEP192, BRF2, PRC1, CDC20, BUD13, MASTL, PTTG1, CDC5L, DDX10, POLR2I, NCAPD3, PTPN11, HMGCR, DDX56, SF3A2, NCBP1, DYNC1H1,
FIS1, EGFR, POLR3E, BUD31, TUBG1, CDC42, RPL12, PAM16, NUP160, RPL10A, BUB3, POLA1, RPS24, NUDT21, EIF2S3, MED9, SRBD1, SKA1, MEPCE, RFC5, EIF2B5, NRDE2, HAUS6, CENPN, THOC5,
ZFP36L1, PRIM1, HMGA1, SPCS3, SMC3, EIF2B3, URI1, TUT1, POLA2, PSMB7, SNRPD2, EIF4E, SDE2, PPP2R1A, TRAPPC5, YBX1, U2AF1, DHX8, RFC3, YPEL5, KRTAP5-10, WDR75, RPL7L1, SMNDC1, RRM2,
PRPF3, PPP1R12A, CPSF6, CPSF2, NSL1, RABGGTB, NUP133, TSG101, DHX15, CDC123, DDX54, PDRG1, DDX47, NUP155, GPS1, RPL14, DDX20, LCE1A, DPH3, PGD, ELP4, PCF11, MTREX, WARS1, SMC1A,
SNRNP35, RPS5, CENPM, CCND1, CDC73, PLRG1, CTCF, TNPO3, ISCU, GEMIN7, MZT1, ATP6V1D, JUN, MMS22L, DCTN5, TXN, PPP1R11, COPA, PFDN2, RPA1, SF3B1, INTS2, CCT2, RPS9, PPP1CB,
POLR1C, GTF2A2, TUBB, DIMT1, UTP6, RARS1, H2BC15, TXNL4A, WDR82, CHMP2A, MCM6, ATP6V1E1, SNAPC2, CACTIN, GEMIN8, RAD21, DTYMK, PSMC6, COPG1, RPS13, H2BC4, HYPK, FNTA, UBTF, TIMELESS,
PGAM4, U2AF2, HAUS1, ALG1L1P, WDR70, CLNS1A, DHX16, FARSA, RNF113A, WNK1, PWP2, SNRNP27, DDX3X, DDX49, TTC1, GNL3, EIF3E, TOP1, HSPA8, MCM5, PPP1R2, TMEM258, POLR3F, SNAPC3, ATP5MG,
RAC1, ICE1, CIAO2B, PABPN1, ATP6V1C1, SLC39A7, TARS1, STRAP, KANSL2, MDN1, SNRNP200, BRF1, CHAF1B, HARS1, PDCD7, RPL38, CDH2, DONSON, MCM10, ELOC, NAA38, CENPK, ATP6V1G1, RPL4, POLE2,
H2AC14, H2BC9, TUBA1C, CDC26, DHFR2, PLK4, MCM3, DHFR, SF3A1, RBM14, NRF1, EIF3J, EWSR1, ATR, DDX41, LAS1L, ANAPC4, TNPO1, SNAPC1, RPLP2, PSMB1, PSMB2, RSL1D1, POLR2E, PPIAL4G,
RNF4, PSMA5, RAE1, TXNL4B, RPF2, KRTAP5-11, NOL10, UBA1, RUVBL1, MTOR, SIN3A, PPP1CA, MMS19, EIF2S1, PSMD2, PPAN, XRCC6, GINS2, LTO1, RPL36A, PRPF38B, CCT7, PNN, CPSF1, RPL13A,
UBE2D3, KRTAP5-6, RINT1, WDR46, EEF1B2, POMP, FCF1, INCENP, FBXO5, AURKA, GSR, CTDNEP1, WDR5, PSMD14, NVL, TUBGCP2, RPTOR, ADPGK, PPP4C, CDK9, PSMD13, DCTN6, CSTF3, RIOK2, DERL1,
POLR3C, TUBA1B, CHORDC1, RRP9, ZBTB35, ERCC2, NSA2, TUBGCP6, WBP11, ORC1, HCFC1, ELP3, SNAPC4, RPL27, CRKL, RPN1, SENP6, PRPF6, KNL1, YKT6, UBE2S, IK, BIRC6, ATP6V0D1, TUBGCP5,
SNRNP70, SCFD1, H2BC13, YAE1, UTP20, GBF1, VMP1, RRS1, NCAPG, NPLOC4, HAUS5, LCE2A, TOMM40, CHAF1A, BYSL, SUGT1, TOPBP1, USP37, H3C15, EXOSC9, LTV1, UTP4, RNF20, RPS6, CWC22,
RPAP3, SFPQ, LIN52, BUB1B, NAPG, DBR1, TRIAP1, GEMIN5, RBM42, UGCG, NUP205, SNRNP40, CCT5, WDR12, IFITM3, ZCCHC9, SON, LCE2C, RBM25, SGO1, PSMD4, DNAJC17, EIF2S2, WDR36, HUWE1,
LSM6, DDX46, VHL, UBA6, NOL6, RBMX2, U2SURP, ANAPC5, PSMA4, MTBP, RTF1, AFG3L2, RRP12, SBDS, SRP14, TRAPPC11, PPIA, TIMM44, MAGOH, NUP214, CDK11A, RBMXL1, ZNF335, TBCD, BANP,
PPP1R7, UBE2L3, RPL28, KRTAP4-11, ETF1, INTS3, BOP1, EXOSC3, RPP38, POLD3, NOP16, LYRM4, ZNG1A, LCE1F, GRPEL1, 729574, UBB, ABCF1, TTK, AHCTF1, MAP2K7, LMNB1, PSMC1, SSRP1, AKIRIN2,
MAX, GARS1, ZNF207, PRPF18, TAPT1, COPS4, PSMD1, SRP68, BRD4, DDX59, CDCA5, CNOT7, ZNF830, GTF2A1, GINS4, TRRAP, PRPF40A, MED29, POTEM, ALG14, RIOK1, BRIX1, SRRM1, PLGLB2, RBM22,
RBBP5, DDX24, ERCC6-PGBD3, RPS27A, TAF1, PREB, INTS4, ETFRF1, RPL22, NKAP, HNRNPU, EIF3H, SRRT, BACC1, MED10, EIF5, CENPC, DYNLRB1, ELAC2, INTS7, KRTAP9-4, THOC7, AAMP, KANSL1, ESS2,
SKA2, EMC7, MCRS1, NBAS, RNGTT, DDX5, BET1, MRGBP, MIS18BP1, MCM4, PSMD7, DHX38, CTU1, KRTAP5-1, HNRNPC, ITGB5, MBTPS1, OSTC, PAK1IP1, POLR1H, TAF10, SDAD1, HSPA5, TANGO6, PDAP1,
HDAC3, EAF1, HTATSF1, CDC6, GTF2H1, NACA, ZNG1C, NAT10, EIF3C, SKA3, CLSPN, SMG5, NUP107, GOLGA6A, H2BC11, TAF7, SRCAP, NAA25, CCNH, TAF12, LCE2D, LIMS3, CMPK1, ZBTB11, POLR1A,
UBA2, TIPIN, SRPRB, LIMS4, FAM32A, CDK2, INO80, FDX2, SRSF10, METAP2, CWF19L2, RPAP2, SCYL1, SMG1, ZNF705D, NOL7, TOR1AIP2, TMEM183A, ZNF492, RRAGA, SMC2, XPO1, NHLRC2, KRTAP4-2, KRTAP5-3,
ACO2, THAP1, GEMIN4, RAD51, FOSL1, SRP9, RPL35A, POLR1D, DDX27, VCX2, CLASRP, ATP5F1D, IPO11, SOD1, DNAJA1, H3C14, ACTB, LMNA, MRPS21, ACTG1, NFYC, ATP6V1H, EIF6, RBBP4, SKIC8,
VPS18, RRP7A, E4F1, RFC4, RNPC3, ZC3H13, RPS2, ZMAT2, EIF4B, SCARF1, OSBP, SMARCC2, SLC4A7, SLC35B1, COPS3, SNF8, MCL1, MAGED4, CCT4, DDX6, POP1, PCYT1A, ARPC2, RABL2A, MRPL34,
TGS1, CELSR2, ISG20L2, EIF3M, SCAF1, CCDC59, ZC3H8, PEX13, RBM8A, LIN9, NFYB, YJU2B, NUFIP1, USP8, GTF3C4, BORA, DSN1, UBE2N, TFDP1, CCDC174, H2AC6, ARID5A, SLC25A3, METTL16, RRP1,
ARGLU1, GEMIN6, RNPS1, NLE1, PFDN5, BANF1, CTPS1, ELP1, UTP25, CYFIP1, GGTLC1, PPIL4, ZMAT5, PAF1, NDC80, INTS8, SLBP, IPO7, RGPD2, VPS37A, DENR, CENPL, FECH, GPN3, WDR3,
EIF3G, DHX36, POTEG, UTP18, ZBTB17, ECT2, UBE2H, PTK2, MED8, ATP6AP2, ZNF141, HSF1, HAUS7, MYRF, MED7, TUBG2, CENPE, NFS1, SRSF11, SRP72, SAP30BP, ALG13, GNL3L, H2BC8, CIAO1,
SLC9B1, SNRPC, RAMAC, EGR2, SMS, TBCC, PRP4K, ZNF730, NOP53, DCTN3, KANSL3, HYOU1, ANAPC11, GPR61, EIF4G1, NUP58, CDC25B, CHCHD4, FSAF1, NUBP2, TSC22D2, NUP35, GGT1, ARPC3, UBAP1,
NUDT4, ATXN10, PNPT1, NOTCH2NLA, FBL, TCERG1, PMF1, FNDC3B, MAEA, DRD5, CUL3, STX18, CNEP1R1, USP10, RPF1, TIMM13, RAB1A, BMS1, IGF1R, DHX9, XRCC5, PCID2, WBP1, ACTL6A, PNO1,
ALG5, MLST8, PCBP1, VPS35, EIF2B1, BCCIP, RFT1, DUXA, HAUS3, RER1, COG3, DKC1, NCAPH, ATP6V1F, HAUS8, IFNL2, THOC1, MCPH1, ILF2, SLC25A38, PIP5K1A, NMD3, GDF1, ALYREF, ATP5F1A,
UBE2NL, KDM8, EXOSC8, SRFBP1, GTF2F2, RCL1, OSGEP, TRAPPC2, GTF3C3, DDX23, ELF4, NOP14, H2AC12, BRAP, B3GNT5, OTOP1, NFYA, KAT5, ACIN1, MYG1, NDUFAB1, RPS10, ITPK1, PTTG2, FAM91A1,
LUC7L2, DNTTIP2, SUCLA2, CRLS1, YTHDF2, COG6, FMC1-LUC7L2, LMO7DN, RSPH9, FCGR1A, LSG1, CSK, XPOT, WTAP, BTBD7, TEX10, KLRC2, RRP15, TRIM49D1, TP53RK, PSMD8, TBCA, USP17L5, ASCC3, TRNT1,
AKR1B15, HTR1A, SMARCA5, SPRTN, CHMP7, EGLN1, NOC2L, RBBP8, RICTOR, PNISR, LCE3D, RBM39, PDCL, TM9SF2, THRAP3, DCTN2, LRRC75B, NUP93, CUL2, URM1, FKBP1A, KCNJ9, HSPD1, WAC, PGGT1B,
NUDC, TMEM167A, MPHOSPH10, KRTAP4-7, DEXI, OXA1L, SMARCE1, TAF2, PIK3CG, SFSWAP, ICE2, GIGYF2, ELP5, CSTF1, CCNB1, IDI1, NGDN, PWP1, DNM2, DNAJC8, CHMP6, WDR26, SYS1, KRTAP4-8, APEX1,
RLIM, SDHC, PRR13, DEFB103B, SNAPIN, BAK1, COX17, H3C13, EP400, NOL9, INTS5, RBM19, HEPN1, SETD1A, GINS3, EXOSC7, CEBPZ, CDCA8, PRAC1, PSMG3, CSNK1A1, METTL14, RPL35, AATF, MED1,
PDCD11, COX6A1, NUP62, CENATAC, SNRNP48, SSR2, CENPI, COX7B, POP7, FNTB, NAA20, SSB, SLC25A5, GCSH, IARS2, SH3BP5L, TLN1, NCKAP1, SPOUT1, NOPCHAP1, BNIP1, DET1, LIMS1, RAPGEF1, H2AJ,
AHCYL1, KIFBP, TSEN2, SKP1, STIL, B4GALT4, FAM168A, SYF2, EXTL3, POLR1E, CSDE1, EXOSC5, UBQLN4, AP1S2, CCAR1, RAB1B, TSLIG1, SSX4, MYL12A, TAF1B, NECTIN4, H2BC6, MMGT1, HNRNPM, MRPL35,
GTF2H4, OPA1, CCDC6, TTI2, BMF, LDHA, LONP1, GLE1, WDR25, TEAD1, MCIDAS, PPAT, TOMM22, LSM11, XRN2, MT1E, H3-4, EIF1AY, TOP3A, NHP2, DDA1, RNF168, RPAIN, CAD, GET4,
LCE2B, PEX6, POTEE, PYURF, HAPLN2, ANLN, KMT5B, GNA13, H2BC14, TGFBR1, RPE, SMC6, KIF4A, EEF1G, CIAPIN1, SPDYE1, SPANXN3, THAP5, UQCRH, DNAJA3, UQCR11, MTIF2, KRT86, EHMT2, NFE2L3,
LCE5A, CTU2, SBNO1, LAMTOR3, USE1, FAF2, TMA16, UBE2V1, ATRIP, NUMA1, SHROOM3, SPG21, PSMF1, CMC1, PRKAR1A, MSTO1, RASA4, ZNF729, DDX52, POU3F4, TRAIP, PFN1, AFG2B, HAUS2, TUBB4B,
DLAT, GPR155, MAFG, NCKAP5L, MED25, ARHGAP11A, PKN2, DDX51, RAB7A, LRP1B, CDCA2, RPP14, MYBBP1A, KRT4, ZNF85, MRPL36, CLDND2, COP1, COG8, MTAP, BRMS1, SRSF6, KXD1, GAREM1, FOXK1,
CFAP298, DEFB136, EFL1, EXOC5, RPS4X, PNMA6A, PPA1, FERMT2, ATP6V0B, SHC1, SVBP, EXOSC2, DNAJC9, CXCL2, H2BC26, ZNF431, DHRS12, TCP11X2, BTF3, GAL3ST1, ATP5F1B, MAGEC2, IMP4, SSR3, FBXO17,
DDX28, TRIM43, ELP2, OTUD1, YTHDC1, YY1, FKBP8, DMAP1, PGAM1, ANAPC15, SEC63, MRPS10, CLTC, ZNF689, SEC16A, KLF16, IL9R, NDUFC2-KCTD14, ZNF407, C1orf122, H3-3B, FAR2, POLD2, OCM2, CCDC86,
NDUFB9, THOC6, ZNF638, TERF1, KCNJ3, EIF4G2, TMEM230, ACOX1, DHX37, HNRNPH1, ZNF143

Screen: Cell-essential genes in SK-MES-1
Genes with a Scaled Bayesian Factor (BF) greater than 0 were identified as fitness genes (hits) for this cell line in this CRISPR screen. The modified BAGEL analysis computed gene-level BFs by the sgRNAs by averaging them instead of summing them. A 5% FDR threshold was used.
Cells: SK-MES-1 (Lung Squamous Cell Carcinoma Cell Line)
Setup: Timecourse, 14 Days
Phenotype: cell proliferation
